# TTK

Organism: Homo sapiens
Source: CM4AI KOLF21J CRISPRi Gene Perturbation Atlas, Harmonizome

Up-regulated genes (414):
ZFP30, CATSPERG, CRYAB, SLC26A11, GJD3, DECR2, ZNF768, RNF103, XIRP2, NCOA3, SYT10, TRIM39, ZHX3, DGCR6, MMP24, KIN, NPNT, IRF4, GPR82, CLVS2, KANK3, CRYZ, ZNF182, ZFYVE19, MXD1,
FAM86B2, ITGA4, EHD2, LRRTM2, ABI1, WDR82, C2orf92, POLR2F, PUM2, FASTKD5, FAM89A, CFAP251, TECPR1, ADGRV1, ZNF699, MYO3B, SULT1A1, LMBRD2, OGDHL, ZNF266, FZD8, TFF3, F8, PLAC8L1, TEX264,
ZNF75D, GNAZ, GNL3, GAL3ST4, HGH1, E2F8, PPP4R1, SNRNP40, XPA, GGT1, TK1, RHPN1, CRTC2, HEATR4, KCP, SYN1, RUNX1, SLC18A2, CRB2, FBXO24, RMP24, ANKAR, CIST1, STRA6, VILL,
LDHAL6A, GOLGA6C, CD1D, CORO1A, TYMP, ANKRD30BL, PKDCC, CRYBB1, H3C10, DAGLA, ATP8B3, PKP3, ADAMTSL2, UQCRHL, H3-3A, HACD4, RUNDC1, CCDC170, ST8SIA1, KIFC1, MCOLN3, CFAP144, HIPK3, CDC42BPG, POP5,
KIF14, PIWIL4, DOK6, DNAJC14, BABAM2, FBXO45, BOC, DDX60L, LGALS12, CERT1, ZNF284, PLXNA2, RGMB, CYLD, COLEC11, PHF8, KANK4, FSD2, NGF, TMEM52, DHRS13, SLC22A3, ARRDC3, TRMO, ONECUT2,
MRPS10, UNC50, CSTF2, COL28A1, PRR16, TMT1A, KLHDC8A, ATXN2, SNX11, PAPOLA, KARS1, AADACL4, CEP164, TTC9, FASTK, PLEKHD1, MFSD6, ANGPTL2, IGF1, CCDC39, DSC3, MARCHF1, MTA2, C2CD4A, NKRF,
LY6G5B, PCDHB3, SYT7, ZNF45, GNAT2, C19orf33, VWF, RNF222, FMO4, PAIP1, ARHGAP29, TUBG2, BTG2, MPND, SPRY3, WDR17, FHIP2B, NEIL2, BBOX1, FAM163A, ASB16, PPEF1, VSTM5, ZNF440, RUBCNL,
ZHX1, DDX28, IGFBP6, TMEM140, ACAP3, TACR3, LGI2, PHYHD1, GALE, CLDN15, MEF2C, GAS2L3, NSMCE3, VTCN1, CCPG1, NPSR1, CACNA1E, KLF13, DIS3L2, NSMF, ABHD2, FNDC7, TBX2, AASDHPPT, CPN1,
PLXDC1, MBTPS2, DNAJB9, COX7A2L, UNC13C, ANKRD24, TGFBR3, USP27X, COMMD9, SIDT2, PLPP7, FGF20, PTPN23, CTSH, SLX4, WNK4, CFAP58, COL24A1, RCAN1, MVP, MIXL1, TESK1, COL7A1, KIAA0586, CMTM1,
AGBL5, ZNF653, RBM28, CPNE5, DFFB, NID2, SEPTIN4, HIP1R, RIMBP2, RNF157, DBR1, DEPDC1B, BRINP2, SYT9, SLC6A9, GUCY1A2, ACRV1, CYP2C8, EPHA2, XBP1, WDTC1, NOB1, DNASE1, AKTIP, ABCD1,
ENKD1, SNX15, PROM2, RAB40B, CCDC33, BTN2A2, RIPOR3, FBLN5, AKAP11, C5orf58, DRC12, C3orf18, H3C12, MROH6, ORMDL1, TRIM7, GBA3, SLCO4C1, MAST3, PAK5, HPGD, ZNF44, ATP1B2, MYBPC2, PARP16,
DNAI4, TUBA8, MRPS7, FASTKD3, FAM3A, GRK7, HMGCLL1, SGK1, INSIG2, VASN, GYG2, CYP27B1, SATB2, KCNC3, EXTL2, HPD, CHST1, CGAS, SELENON, RNASEH1, SPON1, GXYLT2, NIPAL3, CACHD1, ZNF473,
MRAP2, BYSL, ALDH4A1, ABHD12, NMNAT1, HEYL, SHLD3, FBXL5, NFKBIA, SCUBE2, KRTAP5-11, FAM222A, ATOH1, LGR6, CNDP2, CFAP300, NBPF8, SDCBP2, HID1, LZTFL1, RRH, ALK, INTS14, PCDHGA10, SGCD,
MALRD1, PDE6B, NPIPA9, CDT1, CCDC80, FAM217B, XIAP, BTN3A3, CPZ, TRMT9B, PKD1L3, TMEM214, DUSP4, SLC45A1, TTC13, H2AC16, HCK, PER2, CWF19L2, PCDHA9, TULP1, ZNF282, DDX43, MAPT, TMEM179,
CDH15, CCDC127, TCTN1, XG, ARR3, VWA5A, STX6, MFAP3, ALG1L2, ANKRD34B, FAM174A, MADCAM1, ODAD4, EXD1, AFDN, HLA-F, PRKAB1, DNAJC28, SETD6, TBC1D7-LOC100130357, MGST2, RASSF5, CADM3, VPS45, NUP210L,
NDOR1, MOXD1, HNF4G, CRTAC1, DHX37, CLDND1, CNTN2, COL27A1, ALG10, CIZ1, ADGB, SLIT1, ARMH1, PDLIM3, SLC7A7, CXCR6, THRB, KCNN2, RSPH4A, ITGB7, LRRC14, SLC52A3, DHDH, OR2A5, ANXA6,
RIPOR1, PJVK, MMD, CUL3, TMEM41A, PAQR4, QPCT, CD164L2, OSCP1, STN1, PPP1R16B, RASL11A, ASXL3, SEMA3B
